# CPC020 VCAP 6H-floxuridine-10.0

Organism: Homo sapiens
Source: Enrichr library LINCS L1000 Chem Pert
Set type: genes differentially expressed after treatment with a drug or compound
Resource: https://clue.io/

Up-regulated or higher (11):
ARHGAP11A, BCAT1, CASKIN2, DLEC1, DOCK6, ERC2-IT1, IGFBP1, MNAT1, MYDGF, PTPRC, XBP1

Down-regulated or lower (36):
- ATP5MJ (ATP synthase membrane subunit j)
- OXCT1 (3-oxoacid CoA-transferase 1)
- ZNHIT3 (zinc finger HIT-type containing 3)
- STAT5B (signal transducer and activator of transcription 5B)
- GPLD1 (glycosylphosphatidylinositol specific phospholipase D1)
- ZNHIT2 (zinc finger HIT-type containing 2)
- EGFR (epidermal growth factor receptor)
- ZC2HC1C (zinc finger C2HC-type containing 1C)
- ITGB5 (integrin subunit beta 5)
- GPR25 (G protein-coupled receptor 25)
- COA1 (cytochrome c oxidase assembly factor 1)
- HGF (hepatocyte growth factor)
- ASB1 (ankyrin repeat and SOCS box containing 1)
- DAXX (death domain associated protein)
- CCND2 (cyclin D2)
- ZNHIT6 (zinc finger HIT-type containing 6)
- FGF18 (fibroblast growth factor 18)
- GRK3 (G protein-coupled receptor kinase 3)
- PSME2 (proteasome activator subunit 2)
- PPP2R5D (protein phosphatase 2 regulatory subunit B'delta)
- BCKDHB (branched chain keto acid dehydrogenase E1 subunit beta)
- COL5A1 (collagen type V alpha 1 chain)
- ZNF787 (zinc finger protein 787)
- BTN3A1 (butyrophilin subfamily 3 member A1)
- ATP2B1 (ATPase plasma membrane Ca2+ transporting 1)
- CNOT7 (CCR4-NOT transcription complex subunit 7)
- ZNF79 (zinc finger protein 79)
- GPATCH3 (G-patch domain containing 3)
- BNIP1 (BCL2 interacting protein 1)
- MYL9 (myosin light chain 9)
- TFDP1 (transcription factor Dp-1)
- CD84 (CD84 molecule)
- COLGALT2 (collagen beta(1-O)galactosyltransferase 2)
- ARHGDIB (Rho GDP dissociation inhibitor beta)
- ZNF783 (zinc finger protein 783)
- CHIC2 (cysteine rich hydrophobic domain 2)
